# oxybuprocaine-1976

Organism: Homo sapiens
Source: Harmonizome dataset CMAP Signatures of Differentially Expressed Genes for Small Molecules
Set type: small molecule perturbation
Association: gene-small molecule associations by differential expression of gene following small molecule perturbation
Measurement: gene expression by microarray

Increased expression (99):
- ACACA (acetyl-CoA carboxylase alpha)
- ACAP2 (ArfGAP with coiled-coil, ankyrin repeat and PH domains 2)
- ADARB1 (adenosine deaminase RNA specific B1)
- ADK (adenosine kinase)
- AGTR2 (angiotensin II receptor type 2)
- AHCYL2 (adenosylhomocysteinase like 2)
- ARB2A (ARB2 cotranscriptional regulator A)
- ARID4A (AT-rich interaction domain 4A)
- ASAP1 (ArfGAP with SH3 domain, ankyrin repeat and PH domain 1)
- BAIAP3 (BAI1 associated protein 3)
- CALM1 (calmodulin 1)
- CDK10 (cyclin dependent kinase 10)
- CHD9 (chromodomain helicase DNA binding protein 9)
- CHRNA2 (cholinergic receptor nicotinic alpha 2 subunit)
- CNTNAP1 (contactin associated protein 1)
- COL5A3 (collagen type V alpha 3 chain)
- CPOX (coproporphyrinogen oxidase)
- CTSS (cathepsin S)
- DIP2C (DIP2 acetate--CoA ligase C (putative))
- DLGAP4 (DLG associated protein 4)
- DNAAF2 (dynein axonemal assembly factor 2)
- DNAJC3 (DnaJ heat shock protein family (Hsp40) member C3)
- EDEM3 (ER degradation enhancing alpha-mannosidase like protein 3)
- EIF4E (eukaryotic translation initiation factor 4E)
- ELOC (elongin C)
- ELOVL5 (ELOVL fatty acid elongase 5)
- ERCC6L (ERCC excision repair 6 like DNA helicase)
- ERG28 (ergosterol biosynthesis 28 homolog)
- ETV5 (ETS variant transcription factor 5)
- FBXO5 (F-box protein 5)
- FGFR1 (fibroblast growth factor receptor 1)
- FYB1 (FYN binding protein 1)
- GNG10 (G protein subunit gamma 10)
- GPALPP1 (GPALPP motifs containing 1)
- H6PD (hexose-6-phosphate dehydrogenase/glucose 1-dehydrogenase)
- HAND1 (heart and neural crest derivatives expressed 1)
- HBEGF (heparin binding EGF like growth factor)
- HBS1L (HBS1 like translational GTPase)
- IBTK (inhibitor of Bruton tyrosine kinase)
- IL2RB (interleukin 2 receptor subunit beta)
- KRIT1 (KRIT1 ankyrin repeat containing)
- KTN1 (kinectin 1)
- LIN7C (lin-7 cell polarity scaffold C)
- LOC202181
- LRRC14 (leucine rich repeat containing 14)
- LTB4R (leukotriene B4 receptor)
- MAGOHB (mago homolog B, exon junction complex subunit)
- MAGT1 (magnesium transporter 1)
- MED4 (mediator complex subunit 4)
- MED7 (mediator complex subunit 7)
- MOB3B (MOB kinase activator 3B)
- MORC3 (MORC family CW-type zinc finger 3)
- MYL4 (myosin light chain 4)
- OVGP1 (oviductal glycoprotein 1)
- PADI1 (peptidyl arginine deiminase 1)
- PARP16 (poly(ADP-ribose) polymerase family member 16)
- PCGF2 (polycomb group ring finger 2)
- PLPP1 (phospholipid phosphatase 1)
- PPM1A (protein phosphatase, Mg2+/Mn2+ dependent 1A)
- PPP1CB (protein phosphatase 1 catalytic subunit beta)
- RGS1 (regulator of G protein signaling 1)
- RIPK1 (receptor interacting serine/threonine kinase 1)
- RPGR (retinitis pigmentosa GTPase regulator)
- RSF1 (remodeling and spacing factor 1)
- SARAF (store-operated calcium entry associated regulatory factor)
- SCAF4 (SR-related CTD associated factor 4)
- SCD (stearoyl-CoA desaturase)
- SDHAF3 (succinate dehydrogenase complex assembly factor 3)
- SGSM3 (small G protein signaling modulator 3)
- SLC25A16 (solute carrier family 25 member 16)
- SLC4A7 (solute carrier family 4 member 7)
- SLK (STE20 like kinase)
- SMC5 (structural maintenance of chromosomes 5)
- SNORA21 (small nucleolar RNA, H/ACA box 21)
- SPON2 (spondin 2)
- SRBD1 (S1 RNA binding domain 1)
- SRSF11 (serine and arginine rich splicing factor 11)
- STN1 (STN1 subunit of CST complex)
- SULT1B1 (sulfotransferase family 1B member 1)
- SUMO1 (small ubiquitin like modifier 1)
- TANK (TRAF family member associated NFKB activator)
- TCF4 (transcription factor 4)
- THAP1 (THAP domain containing 1)
- TIMM10B (translocase of inner mitochondrial membrane 10B)
- TLE5 (TLE family member 5, transcriptional modulator)
- TM2D1 (TM2 domain containing 1)
- TMEM267 (transmembrane protein 267)
- TNFRSF13B (TNF receptor superfamily member 13B)
- TPT1 (tumor protein, translationally-controlled 1)
- TTF2 (transcription termination factor 2)
- UFL1 (UFM1 specific ligase 1)
- VEZF1 (vascular endothelial zinc finger 1)
- WDR44 (WD repeat domain 44)
- XRCC4 (X-ray repair cross complementing 4)
- ZEB2 (zinc finger E-box binding homeobox 2)
- ZKSCAN5 (zinc finger with KRAB and SCAN domains 5)
- ZMYM6 (zinc finger MYM-type containing 6)
- ZNF273 (zinc finger protein 273)
- ZNF74 (zinc finger protein 74)

Decreased expression (99):
ABCF3, ABHD18, ABHD4, ACP2, ADM, ADRB2, ANKHD1, C11orf68, C2orf42, C6orf47, CAMK1, CARHSP1, CHST5, CNPY3, COG7, COMMD10, CORO7, CTDNEP1, CTDP1, DCLRE1B, DDX31, DDX46, DECR2, DGCR11, DOK2,
DOK3, DPH2, DUSP5, ECHDC2, FBXO46, FICD, GALNT6, GATAD2A, GBA1LP, GIT1, GMIP, GMPPB, GTF2IRD1, H1-2, HIRA, HK1, HPS6, IMPDH1, KDM5C, LOC642236, MAP1S, MAPK3, MGAT1, MRM1, MRM3,
MSL2, MTRF1, NR1D2, PCTP, PEPD, PHACTR4, PIK3C2B, PISD, POGLUT1, PPAN, PPCS, PRKRIP1, PSKH1, RARS1, RNF123, RNF144A, RRP1, SAP30L, SCO2, SEC61B, SGTA, SH3GL1, SIPA1, SLC29A2, SLCO4A1,
SPR, SRRD, SUOX, TAC3, TERF2, TERT, TMED1, TMEM106C, TMEM115, TMEM127, TNS3, TP53BP1, TRAIP, TSPYL1, TXLNA, UBE2O, VPS28, WDR18, WNT10B, ZC3H3, ZDHHC18, ZMYM3, ZNF211, ZNF282
